CPC009 HCC515 6H-aminoglutethimide-10.0
Homo sapiens, Enrichr library LINCS L1000 Chem Pert

Set type: genes differentially expressed after treatment with a drug or compound
Resource: https://clue.io/

Up-regulated or higher (31):
- CCDC93 (CCC complex scaffolding subunit CCDC93)
- CPNE6 (copine 6)
- BCAT1 (branched chain amino acid transaminase 1)
- ARHGAP15 (Rho GTPase activating protein 15)
- BLNK (B cell linker)
- STX1A (syntaxin 1A)
- GYG2 (glycogenin 2)
- PTPRF (protein tyrosine phosphatase receptor type F)
- CPS1-IT1 (CPS1 intronic transcript 1)
- ARL6IP4 (ARF like GTPase 6 interacting protein 4)
- SNHG20 (small nucleolar RNA host gene 20)
- DHTKD1 (dehydrogenase E1 and transketolase domain containing 1)
- ATF4 (activating transcription factor 4)
- ALDH18A1 (aldehyde dehydrogenase 18 family member A1)
- ATP9B (ATPase phospholipid transporting 9B)
- ALX3 (ALX homeobox 3)
- ORC1 (origin recognition complex subunit 1)
- BAHD1 (bromo adjacent homology domain containing 1)
- KLHL21 (kelch like family member 21)
- AMACR (alpha-methylacyl-CoA racemase)
- BLOC1S1 (biogenesis of lysosomal organelles complex 1 subunit 1)
- APEH (acylaminoacyl-peptide hydrolase)
- UTP25 (UTP25 small subunit processome component)
- C2 (complement C2)
- REX1BD (required for excision 1-B domain containing)
- HADHB (hydroxyacyl-CoA dehydrogenase trifunctional multienzyme complex subunit beta)
- BBX (BBX high mobility group box domain containing)
- TJP1 (tight junction protein 1)
- HES1 (hes family bHLH transcription factor 1)
- IFNA2 (interferon alpha 2)
- DNAAF2 (dynein axonemal assembly factor 2)

Down-regulated or lower (49):
- ADARB1 (adenosine deaminase RNA specific B1)
- KCNA2 (potassium voltage-gated channel subfamily A member 2)
- QKI (QKI, KH domain containing RNA binding)
- ATXN1 (ataxin 1)
- ENPP1 (ectonucleotide pyrophosphatase/phosphodiesterase 1)
- CD24 (CD24 molecule)
- KIAA0319L (KIAA0319 like)
- KAT8 (lysine acetyltransferase 8)
- ARHGAP26 (Rho GTPase activating protein 26)
- ITIH4 (inter-alpha-trypsin inhibitor heavy chain 4)
- CYP1A2 (cytochrome P450 family 1 subfamily A member 2)
- GMDS (GDP-mannose 4,6-dehydratase)
- IL12A (interleukin 12A)
- HTR2C (5-hydroxytryptamine receptor 2C)
- EIF5A (eukaryotic translation initiation factor 5A)
- ECPAS (Ecm29 proteasome adaptor and scaffold)
- ATP6V0A1 (ATPase H+ transporting V0 subunit a1)
- KCNA10 (potassium voltage-gated channel subfamily A member 10)
- CLEC7A (C-type lectin domain containing 7A)
- NPM1 (nucleophosmin 1)
- COX7B (cytochrome c oxidase subunit 7B)
- KRT16 (keratin 16)
- OAT (ornithine aminotransferase)
- DCAF11 (DDB1 and CUL4 associated factor 11)
- AKAP13 (A-kinase anchoring protein 13)
- MAGI1 (membrane associated guanylate kinase, WW and PDZ domain containing 1)
- BNIP3 (BCL2 interacting protein 3)
- COPS7B (COP9 signalosome subunit 7B)
- MEAK7 (MTOR associated protein MEAK7)
- TAF4 (TATA-box binding protein associated factor 4)
- CMAS (cytidine monophosphate N-acetylneuraminic acid synthetase)
- KRT5 (keratin 5)
- LPCAT4 (lysophosphatidylcholine acyltransferase 4)
- NENF (neudesin neurotrophic factor)
- OR10J1 (olfactory receptor family 10 subfamily J member 1)
- SULT1E1 (sulfotransferase family 1E member 1)
- ANXA2P1 (annexin A2 pseudogene 1)
- NR3C1 (nuclear receptor subfamily 3 group C member 1)
- NRCAM (neuronal cell adhesion molecule)
- GABPB1 (GA binding protein transcription factor subunit beta 1)
- CDH6 (cadherin 6)
- TJAP1 (tight junction associated protein 1)
- COX7A2 (cytochrome c oxidase subunit 7A2)
- GATA1 (GATA binding protein 1)
- ITSN1 (intersectin 1)
- TCEA2 (transcription elongation factor A2)
- ACSF2 (acyl-CoA synthetase family member 2)
- CDC14B (cell division cycle 14B)
- ANXA2P2 (annexin A2 pseudogene 2)
